LJP006 HME1 24H-torin-1-1.11
Homo sapiens, Enrichr library LINCS L1000 Chem Pert

Set type: genes differentially expressed after treatment with a drug or compound
Resource: https://clue.io/

Up-regulated or higher (156):
ABCA1, ABCC1, ABCC3, ACKR3, ACTN1, AEBP1, AHNAK, AHNAK2, AKAP12, AMIGO2, ANGPTL2, ANXA1, ARL4C, ATF4, ATP9A, BHLHE41, BTG1, CAMLG, CBLB, CCNB1IP1, CD55, CDIPT, CDK19, CEMIP, CERT1,
CFD, CIRBP, CP, CTDSP2, CTSA, CTSB, CTSF, CTSH, CTSK, CUTA, DHRS7, DNAJB2, DSG2, DUSP22, DUSP4, EFNA1, EGFR, EIF2D, EIF3E, EIF3F, EIF3G, EIF4B, ETHE1, F2RL1, FBLN2,
FOXN3, GADD45A, GARRE1, GOLGA8A, GPNMB, GPX4, GRN, GSN, HBP1, HEXB, HLA-E, HMGA2, HSD17B11, ICAM3, IDS, IFITM1, IGBP1, IGF1R, IGFBP3, IL1B, IMPDH2, INPP4B, IRS1, IRS2, ITPR3,
JAG1, KCNN4, KDM5B, KRT17, LAMA4, LAMC2, LAMP2, LETMD1, LGALS3, LIMS1, LTA4H, MAF, MAFF, MAP1B, MME, MMP1, MXI1, MYC, NAMPT, NBR1, NCK2, NDRG1, NOP53, NPC1, NPIPA1,
NPIPB3, NSA2, NUPR1, PABPC3, PABPC4, PGLS, PHF20, PKD1P1, PLEKHA5, POLR1D, PPFIBP2, PTEN, PTPN2, PTPRK, QARS, RALGDS, RB1CC1, RETREG2, RGS10, RIOK3, RNASET2, RNMT, RPL22, RPL36, RPS6KA2,
S100P, SAT1, SEMA3C, SNCA, SNHG32, SOD2, SOX4, SPATA20, SPG11, SPON2, SQSTM1, ST6GALNAC2, SULT1A1, TFPI, TFPI2, TGFB1I1, TGFB2, TGFBI, TIMP2, TLE1, TPM1, TPP1, TRAM2, VAT1, VCL,
VPS13B, VPS51, YTHDF1, ZMIZ1, ZNF277, ZNF91

Down-regulated or lower (171):
PLK1, ASPM, HSPA4L, VDAC3, SCML1, EIF4E, ENO1, KPNA2, LBR, TTK, RAD51AP1, ASF1B, SUB1, CCNA2, KIF18B, NUSAP1, HSPH1, FDFT1, RFC3, PLOD2, PPP1R3C, TWF1, SMC4, PIMREG, DTL,
CENPF, HAT1, S100A8, RRM1, SPINK5, BIRC5, PTGDS, TOP2A, BORA, RMI1, VRK1, MCM10, UCHL1, ATAD2, DNAJC9, SPAG5, NEIL3, LMNB2, UBE2C, DNA2, EMP2, CCL19, CDCA8, ZWINT, TRIP13,
FOXM1, NUDT1, UQCR10, HMGCS1, CENPE, CCNF, CENPU, IGL, CDC25A, SDHB, DDIT4, IDI1, POLA2, RPA3, ECT2, CDC45, SCD, NAT1, YKT6, CDK1, DEPDC1, GZMK, CDKN3, BUB1, NEK2,
UAP1, MYCBP, NCAPH, SRSF3, HMMR, CDCA3, POLR3K, CYCS, ESPL1, CEP55, TK1, MYBL2, KCNE4, EBP, ALDH7A1, KIF11, CXCL9, ANP32E, CENPA, TMEM106C, PCLAF, KIF23, CDK2, TACC3, HSPB1,
DLGAP5, NET1, DNAJB1, POLE2, DHCR7, KIF14, SUV39H1, MSMO1, CKS2, PLK4, CKS1B, DBF4, MKI67, NCAPG, STIL, FEN1, MELK, TPX2, TYMS, KIF20A, CIT, MCAM, PBK, RACGAP1, CSRP2,
APOBEC3B, STMN1, FANCI, KIF15, MYBL1, DBI, AKAP7, SHCBP1, ATF5, INSIG1, TIMELESS, PTTG1, SMC2, SELENOT, UBE2S, AURKA, GINS2, RGS2, TSPAN13, SKP2, RFC5, CDC7, GINS1, KIF4A, RBX1,
FBXO5, ADI1, EXO1, CDC6, MAD2L1, ELOVL6, EZH2, NCAPG2, SPC25, HJURP, NDC80, LMNB1, CKAP2, TUBG1, PRC1, RRM2, HACD3, TMPO, GTSE1, H2AX, CDC20
